# BRD-A75817871_blebbistatin_A375_24.0_h_40.0_um

Organism: Homo sapiens
Source: Harmonizome dataset LINCS L1000 CMAP Signatures of Differentially Expressed Genes for Small Molecules
Set type: small molecule perturbation
Association: gene-small molecule associations by differential expression of gene following small molecule perturbation
Measurement: gene expression by L1000 assay

Increased expression (67):
- 1060P11.3
- ABCA1 (ATP binding cassette subfamily A member 1)
- AHR (aryl hydrocarbon receptor)
- ARNT2 (aryl hydrocarbon receptor nuclear translocator 2)
- BAMBI (BMP and activin membrane bound inhibitor)
- BEX4 (brain expressed X-linked 4)
- BMP2 (bone morphogenetic protein 2)
- BTG2 (BTG anti-proliferation factor 2)
- CADM1 (cell adhesion molecule 1)
- CAMK2N1 (calcium/calmodulin dependent protein kinase II inhibitor 1)
- CD74 (CD74 molecule)
- CDH13 (cadherin 13)
- CDKN1A (cyclin dependent kinase inhibitor 1A)
- CEMIP (cell migration inducing hyaluronidase 1)
- CEMIP2 (cell migration inducing hyaluronidase 2)
- COL4A5 (collagen type IV alpha 5 chain)
- CPA3 (carboxypeptidase A3)
- CXCL11 (C-X-C motif chemokine ligand 11)
- DDB2 (damage specific DNA binding protein 2)
- DYNLT3 (dynein light chain Tctex-type 3)
- EPAS1 (endothelial PAS domain protein 1)
- FDXR (ferredoxin reductase)
- FOXF1 (forkhead box F1)
- GBP2 (guanylate binding protein 2)
- GPNMB (glycoprotein nmb)
- GREM1 (gremlin 1, DAN family BMP antagonist)
- GSN (gelsolin)
- GULP1 (GULP PTB domain containing engulfment adaptor 1)
- HES1 (hes family bHLH transcription factor 1)
- IL1B (interleukin 1 beta)
- JAG1 (jagged canonical Notch ligand 1)
- LGALS3BP (galectin 3 binding protein)
- LIMCH1 (LIM and calponin homology domains 1)
- MANSC1 (MANSC domain containing 1)
- MEST (mesoderm specific transcript)
- MPZL2 (myelin protein zero like 2)
- NR4A2 (nuclear receptor subfamily 4 group A member 2)
- PHLDA1 (pleckstrin homology like domain family A member 1)
- PLA2G4A (phospholipase A2 group IVA)
- PLAAT4 (phospholipase A and acyltransferase 4)
- PLAT (plasminogen activator, tissue type)
- PLCB1 (phospholipase C beta 1)
- POSTN (periostin)
- PTHLH (parathyroid hormone like hormone)
- RGS5 (regulator of G protein signaling 5)
- RHOBTB1 (Rho related BTB domain containing 1)
- RNASE1 (ribonuclease A family member 1, pancreatic)
- RNF128 (ring finger protein 128)
- ROBO1 (roundabout guidance receptor 1)
- RPS27L (ribosomal protein S27 like)
- SESN1 (sestrin 1)
- SEZ6L2 (seizure related 6 homolog like 2)
- SLC14A1 (solute carrier family 14 member 1 (Kidd blood group))
- SLC6A8 (solute carrier family 6 member 8)
- SNAI2 (snail family transcriptional repressor 2)
- SPOCK1 (SPARC (osteonectin), cwcv and kazal like domains proteoglycan 1)
- SULF1 (sulfatase 1)
- TFPI2 (tissue factor pathway inhibitor 2)
- THBS1 (thrombospondin 1)
- TMEM35A (transmembrane protein 35A)
- TPD52L1 (TPD52 like 1)
- TPP1 (tripeptidyl peptidase 1)
- TPSAB1 (tryptase alpha/beta 1)
- TPSB2 (tryptase beta 2)
- TRIM22 (tripartite motif containing 22)
- VGLL4 (vestigial like family member 4)
- ZMAT3 (zinc finger matrin-type 3)

Decreased expression (87):
AK4, ALDH1A2, ASF1B, ATAD2, AURKB, BCAT1, BCLAF1, BNIP3, CCL19, CCNA2, CCNE2, CDC25A, CDC25B, CDC6, CENPA, CEP55, CLTB, CPVL, DPYSL2, DTL, EBP, ECI2, EGFR, EMP3, ETS1,
EZH2, EZR, FABP5, FAM171A1, FANCI, FEN1, FKBP5, FOLR1, FSTL1, GINS2, GPATCH8, HELLS, HERC5, HMGCS1, IMPA2, KLF6, LIG1, LMNB1, MCM10, MCM2, MCM4, MCM5, MCM6, MCM7, MKI67,
MT1E, MYBL2, NSD2, NUP210, NUSAP1, PARP2, PDGFA, PFKP, PI3, PIP, POLA1, POLE2, PUDP, S100A2, S100A7, SET, SHCBP1, SLC27A2, SLC7A1, SMC2, SORD, SPC25, STMN1, SUV39H1, TFF3,
TMEM45A, TMEM97, TMPO, TPM1, TPX2, TRIM29, TSPYL5, TUBB2A, UAP1, UGCG, YWHAE, ZWINT
